BRD-K20696416_NVP-AEW541_MCF7_24_h_1.11_um
Homo sapiens, Harmonizome dataset LINCS L1000 CMAP Signatures of Differentially Expressed Genes for Small Molecules

Set type: small molecule perturbation
Association: gene-small molecule associations by differential expression of gene following small molecule perturbation
Measurement: gene expression by L1000 assay

Increased expression (35):
- MT1X (metallothionein 1X)
- WT1 (WT1 transcription factor)
- IRS2 (insulin receptor substrate 2)
- GLUL (glutamate-ammonia ligase)
- LXN (latexin)
- MT1HL1 (metallothionein 1H like 1)
- SMAD3 (SMAD family member 3)
- ADRB2 (adrenoceptor beta 2)
- F2RL1 (F2R like trypsin receptor 1)
- STXBP1 (syntaxin binding protein 1)
- BLNK (B cell linker)
- KCNMA1 (potassium calcium-activated channel subfamily M alpha 1)
- VNN1 (vanin 1)
- ALDH1A1 (aldehyde dehydrogenase 1 family member A1)
- PDK4 (pyruvate dehydrogenase kinase 4)
- CCN2 (cellular communication network factor 2)
- SH3BGRL (SH3 domain binding glutamate rich protein like)
- CTDSP2 (CTD small phosphatase 2)
- MT1G (metallothionein 1G)
- RPS4Y1 (ribosomal protein S4 Y-linked 1)
- TSPAN31 (tetraspanin 31)
- MT2A (metallothionein 2A)
- TXNIP (thioredoxin interacting protein)
- PDGFD (platelet derived growth factor D)
- MT1H (metallothionein 1H)
- NEAT1 (nuclear paraspeckle assembly transcript 1)
- FOXO4 (forkhead box O4)
- RARRES1 (retinoic acid receptor responder 1)
- NUPR1 (nuclear protein 1, transcriptional regulator)
- CCNG2 (cyclin G2)
- SLC27A2 (solute carrier family 27 member 2)
- CXCL1 (C-X-C motif chemokine ligand 1)
- ERBB3 (erb-b2 receptor tyrosine kinase 3)
- CD9 (CD9 molecule)
- CLCA1 (chloride channel accessory 1)

Decreased expression (12):
PGC, PCDH17, LPL, TUBA4A, SNAP25, EPHA3, PGM1, CSE1L, RAB5IF, BID, CCNE2, PPIF
